Gene set: todralazine-1799
Species: Homo sapiens
Database: Harmonizome dataset CMAP Signatures of Differentially Expressed Genes for Small Molecules
Set type: small molecule perturbation
Association: gene-small molecule associations by differential expression of gene following small molecule perturbation
Measurement: gene expression by microarray

Increased expression (99):
ABHD6, ABRAXAS2, ACTN2, ADGRL1, ADTRP, AKR1C1, ANKRD12, AP3S2, APP, ARHGAP10, ARID1A, BABAM2, BCL6, BLVRA, CASK, CDK3, CLCN6, COL18A1, COL6A1, CXCL12, DCUN1D4, DDX3X, DNAJB9, DNAJC8, E2F5,
ECE1, ERMAP, FBXL15, FDX1, FMO4, FOLR1, FSCN1, GAD1, GDAP1, GDAP2, GOSR1, GPR137, GPR19, GPR3, H2BC11, H6PD, HDAC6, HSD17B8, INPP5B, INPP5J, ITGA10, KCTD13, KDM4A, KIF13B, KMT5A,
MED28, MIS18BP1, MTAP, MYL4, NFYA, NINL, NPEPL1, PAIP2B, PAN2, PAPOLA, PDE4DIP, PEX11A, PHTF1, PRNP, RARS1, RB1CC1, RDX, RHOT2, RPL23AP32, RPUSD2, SAR1A, SCARB2, SGPP1, SGSM2, SIVA1,
SLC16A3, SMC1A, SSH3, STAG3L4, STK17B, TAFAZZIN, TBXA2R, TCAF1, TFAP4, THAP1, TOR1AIP1, TRIM29, TRMO, TTC38, U2AF2, USP27X, UTRN, VIPR2, WDR91, ZER1, ZFTRAF1, ZNF224, ZNF500, ZNF84

Decreased expression (97):
MPC1, NRTN, ANXA2P3, PC, UNC119, PUS7L, GMIP, GID4, IL15RA, TRAF6, JUNB, KDM5C, SMARCD3, TSC22D4, CDKN2D, DDX60, PTK6, NT5DC3, DIP2A, OPLAH, ASTE1, FBXL2, ROBO3, VCPIP1, CYP1A1,
TLN1, CNNM4, ATP8B2, ALDH2, TPRA1, MAP3K20, KIAA0894, C6orf47, DNMT3B, ANG, CAMK1, KCNN4, FUT1, RAB3IL1, KCTD15, ANKEF1, C1QTNF1, SLC29A2, ALG12, ACTR3B, SLC25A23, NUP62CL, SULT2B1, PCOLCE, CYP27A1,
CMKLR2, PLEKHG6, RHOBTB1, PIGN, PLD3, PIM2, VPS33A, HEMK2, STAG3, EDN1, CASZ1, EHHADH, CYB5R4, ASAP3, THBS3, STIM1, BBS7, CLSPN, AKR1B1, TNKS2, CCNJL, FUZ, MAST3, HELZ, RPGR,
TMOD3, MCRS1, CNIH3, ARHGEF16, ELOVL4, ZNF574, HPS6, TOM1, SIRT2, TMEM242, CCDC85C, POLH, TRAPPC14, MAP3K6, BAX, ZBTB3, TMEM40, SAMHD1, MX1, ZNF747, VASP, TOR4A
